Organism: Homo sapiens
Source: Enrichr library LINCS L1000 Chem Pert
Set type: genes differentially expressed after treatment with a drug or compound
Resource: https://clue.io/

Up-regulated or higher (48):
- ADAP1 (ArfGAP with dual PH domains 1)
- ADCY9 (adenylate cyclase 9)
- AGL (amylo-alpha-1,6-glucosidase and 4-alpha-glucanotransferase)
- AOX1 (aldehyde oxidase 1)
- ASB4 (ankyrin repeat and SOCS box containing 4)
- ASRGL1 (asparaginase and isoaspartyl peptidase 1)
- ATN1 (atrophin 1)
- ATP6V0E1 (ATPase H+ transporting V0 subunit e1)
- BTF3P11 (basic transcription factor 3 pseudogene 11)
- C2CD5 (C2 calcium dependent domain containing 5)
- C5 (complement C5)
- CBLL1 (Cbl proto-oncogene like 1)
- CD33 (CD33 molecule)
- CDC14B (cell division cycle 14B)
- CDH3 (cadherin 3)
- CNOT6 (CCR4-NOT transcription complex subunit 6)
- CRIPT (CXXC repeat containing interactor of PDZ3 domain)
- CRTAP (cartilage associated protein)
- CYP2E1 (cytochrome P450 family 2 subfamily E member 1)
- CYP2W1 (cytochrome P450 family 2 subfamily W member 1)
- DCAF10 (DDB1 and CUL4 associated factor 10)
- DRD2 (dopamine receptor D2)
- EAF2 (ELL associated factor 2)
- ENPP1 (ectonucleotide pyrophosphatase/phosphodiesterase 1)
- ENSA (endosulfine alpha)
- EPHA3 (EPH receptor A3)
- HNRNPH2 (heterogeneous nuclear ribonucleoprotein H2)
- HTR3A (5-hydroxytryptamine receptor 3A)
- IL13RA1 (interleukin 13 receptor subunit alpha 1)
- ITGB1BP1 (integrin subunit beta 1 binding protein 1)
- LOX (lysyl oxidase)
- MAIP1 (matrix AAA peptidase interacting protein 1)
- MLEC (malectin)
- MVB12B (multivesicular body subunit 12B)
- NPEPL1 (aminopeptidase like 1)
- OR10J1 (olfactory receptor family 10 subfamily J member 1)
- PHKA1 (phosphorylase kinase regulatory subunit alpha 1)
- PKLR (pyruvate kinase L/R)
- PKP3 (plakophilin 3)
- PLEKHH3 (pleckstrin homology, MyTH4 and FERM domain containing H3)
- PRPSAP2 (phosphoribosyl pyrophosphate synthetase associated protein 2)
- PRX (periaxin)
- REEP4 (receptor accessory protein 4)
- RPA1 (replication protein A1)
- RREB1 (ras responsive element binding protein 1)
- SLC27A3 (solute carrier family 27 member 3)
- SNCA (synuclein alpha)
- TAF1A (TATA-box binding protein associated factor, RNA polymerase I subunit A)

Down-regulated or lower (25):
- EHD1 (EH domain containing 1)
- CD8B (CD8 subunit beta)
- IKBKB (inhibitor of nuclear factor kappa B kinase subunit beta)
- IKBKE (inhibitor of nuclear factor kappa B kinase subunit epsilon)
- IVD (isovaleryl-CoA dehydrogenase)
- XBP1 (X-box binding protein 1)
- FAM50A (family with sequence similarity 50 member A)
- MELK (maternal embryonic leucine zipper kinase)
- IFNA2 (interferon alpha 2)
- DKK3 (dickkopf Wnt signaling pathway inhibitor 3)
- ARHGAP25 (Rho GTPase activating protein 25)
- UTP14A (UTP14A small subunit processome component)
- NRG1 (neuregulin 1)
- SH3BP5 (SH3 domain binding protein 5)
- FAM149B1 (family with sequence similarity 149 member B1)
- DOCK9 (dedicator of cytokinesis 9)
- FGFR2 (fibroblast growth factor receptor 2)
- AMDHD2 (amidohydrolase domain containing 2)
- AKTIP (AKT interacting protein)
- DR1 (down-regulator of transcription 1)
- BNC2 (basonuclin zinc finger protein 2)
- GTF2E2 (general transcription factor IIE subunit 2)
- CCL18 (C-C motif chemokine ligand 18)
- AURKA (aurora kinase A)
- PRKAR1B (protein kinase cAMP-dependent type I regulatory subunit beta)

Gene set: CPC017 A549 6H-tyrphostin ag 1478-10.0
